Set: 6-benzylaminopurine-2313
Species: Homo sapiens
Database: Enrichr library Old CMAP
Set type: genes differentially expressed after treatment with a drug or compound
Resource: http://www.broadinstitute.org/cmap/

Up-regulated or higher (100):
ACAA2, ADAM22, ADAM8, ADCY2, AGTR1, AIM2, ANGPTL2, AQP4, ATAD5, ATF6B, BHLHE41, BRF1, CACNA1G, CD163, CD79A, CD82, CDC14B, CDC25A, CHRNA6, CLGN, COL8A1, CPEB1, CTIF, CXCR2, DDN,
DGAT1, DSC2, ENTPD1, ERC2-IT1, FABP3, FBN1, FGF2, FOXP3, FUT4, FUT6, FUT7, GK2, GMPR, GREB1L, HIF3A, HLA-DQB1, HNF1B, HOXC4, HTR2A, IGKV3-20, IRS2, KCNJ8, KCNQ2, KIDINS220, KIR2DS1,
KREMEN2, KRT38, LOC100131510, LOC100287008, LOC100293559, LOC157562, MALL, MOB3B, MPPE1, MYL4, NALF1, NBL1, NDRG2, NPHS2, NR4A1, NXPE3, OTOR, PDGFC, PLA2G6, PLAU, POLL, PRB4, PRLR, PTPRCAP, RAD23B,
RASL11B, RFXAP, RGS14, RNASE2, RNF126P1, RNF208, RPS3A, SBNO2, SLC43A1, SLC7A7, SOX15, SOX21, SPAM1, SRD5A3, SRRT, TAPT1, TBC1D8, TG, TNFRSF25, TNS1, TRPM8, TUBA4B, WIPI2, WTAP, ZMIZ2

Down-regulated or lower (100):
C19orf73, DMTN, QSER1, SLC68A1, EMID1, LOC100287025, N4BP3, RNF122, SEMA7A, WLS, HDAC11, CENPT, SLCO2A1, MRPL41, KANSL1L, ATG16L1, LOC100288941, LOC171220, SLC2A11, ASIC3, ERCC6, FANCC, KCNS1, SLC25A21, ZNF205-AS1,
RPAP2, RCBTB2, MTA2, ZNF747, STAG3L4, RAB33A, ACADS, BMP10, ETAA1, RNF39, KEL, LINC01963, MAL, YIF1B, TESC, AGBL2, RASAL1, SLC9A8, ZNF10, LYPD1, CORO7, ERCC4, OR7E156P, NFKBIL1, EEF2KMT,
LHX6, FKBP10, CRIP1, ZBTB6, GPR21, LOC100134713, DYRK3, SAP30L-AS1, FLJ11710, ZIC3, LRRC37BP1, CD79B, MACO1, PRDM16, FPGT, OSGIN1, ZNF227, RFTN1, DOK2, SH2B3, LZTS3, PLEKHA6, LGALS4, NRSN2, KCNN1,
CA5BP1, PCDHB3, SLC2A8, SPINK5, FAM30A, ENO3, TRIM68, CACNA1H, SMPDL3B, MAFG, SCN1B, ZNF506, PLCD1, MAP1S, TBL1XR1, PLD3, CTSF, SDC3, CA4, IDI2-AS1, PCDHB8, H4C1, CEP97, HLCS, HNRNPA3P1
